Set: 9hr ibuprofen
Species: Rattus norvegicus
Database: Enrichr library TG GATES 2020
Set type: genes differentially expressed in rat or human cells and tissues after a compound
Resource: https://toxico.nibiohn.go.jp/english/

Genes (287):
Slc16a1, Ablim3, Nim1k, Scly, Aig1, Il1r1, Gtf3c3, Steap3, Mafb, Tcea3, Abhd1, Ddit4, Ptprf, Rab40b, Tmcc3, Mtmr7, Lims2, Cyp51, Slc46a3, Avpr1a, Mrpl52, Abtb3, Klf11, Acot1, Cdk14,
Por, Cenpk, Pdk4, Rpa2, Acbd6, Dnaaf9, Slco1a4, Acaa2, Acot3, Ahsa1, Whamm, Mmp15, Insig2, Mrps2, Slc4a4, Lrp5, Fzr1, Asph, Vwa8, Noct, Esrrg, Mcm6, Mcrip2, Fdft1, Tom1l2,
Dynlt3, Timm9, Hdip1, Rhof, Pmvk, Nceh1, Pld1, Agl, Acot4, Slc22a23, Hspa1a, Dyrk2, Dusp1, Hsd17b4, Decr1, Chek1, Dtl, Nbn, Angptl4, Ptpdc1, Qpct, Rasgef1b, Map7d1, Lpin1, Mgam,
Cdc45, Wipi1, Synpo, Add3, Ppcs, Arhgap24, Id4, Nt5e, Ppp1r14a, Plcxd2, Pmepa1, Zfp367, Polg2, Scnn1a, Odc1, Vnn1, Tbcel, Mcm10, Zfp266, Hadhb, H6pd, Hadha, Mab21l3, Tcp1, Gde1,
Cdt1, Bcl6b, Tmem14c, Akap1, Gclm, Hsp90ab1, Atxn7l1, Cpt2, Fpgs, Rarres1, Atp2b1, Socs3, Dusp6, Fam13a, Cdc25a, Tmem86a, Prkra, MCHM2, TRIM34B, Colq, Plin2, Golm1, Tsc22d1, Apoa5, Hdac11,
Elovl6, Epha2, Eci1, Plin3, Stip1, LOC102546784, Abhd15, Cav2, Pxmp4, Acot2, Limk2, Acat1, Mgll, Acss2, Hspb8, Rab38, Crot, Gadd45a, Acad11, Gys2, Creb3l3, Traf6, Fam149a, Lonp2, Yars1,
Pdxp, Rbbp9, Stard13, Klhdc7a, Syne1, Gpam, Eml4, Arhgef19, Isg20, Idi1, S1pr1, Spsb4, Pdcd4, Acly, Fitm2, Sh3gl3, Dnajb6, Acot7, Akr7a3, Tfrc, Slc38a3, Klf10, Dhcr7, Sh3bgrl2, Lpcat3,
Slc6a6, Pkdcc, P4ha1, Coq8a, Serf1, Dhdds, Coq10a, Npas2, Smarca2, Zfp189, Myo5b, Prkab1, St3gal5, Ehhadh, Pilra, Zfp385b, Serpina3m, Cyp4a1, Eif3a, Ppm1k, Paqr7, Mcm4, Slc25a20, Stambpl1, Pank1,
Atosa, Bmf, Aco1, Elapor1, Tbc1d31, Mcm3, Aldh1a1, Eci2, Acer2, Smoc1, Aldh3a2, Spata13, Snx24, Alas1, Atg10, Ttc8, Sbno2, Foxa1, Tpst1, Tmem176a, Sgms1, Slc25a42, Rab30, Slc25a23, Mcm7,
Aqp8, Gpx2, Rarb, Bet1l, Dusp5, Slc37a4, Smco4, Zfp385a, Pklr, Adam22, Tstd3, Hsdl2, Chn2, Cisd2, LOC102554026, Decr2, Cpt1a, Hsph1, Ufl1, Mcm5, Pde4b, Mlycd, Stra6l, Hdc, Proser2,
Rcan2, Cited2, Inhba, Ppp2r2d, Ier5, Caprin1, Cyp26a1, Tsc22d3, Slc22a5, Kcnj15, Hes6, Cc2d2a, Nabp1, Chordc1, ALDR5, Stk24, Ech1, Crat, Fasn, Pgrmc2, LOC100912449, Prss23, Cth, Gldc, Mocs2,
Ptpa, Pex11a, Ifgga2l1, Epcam, Cd99l2, Cyp4a3, Mettl15, Usp10, TMEM170, Bckdk, Aco2, Ugp2
